LJP009 HT29 24H-sirolimus-10
Homo sapiens, Enrichr library LINCS L1000 Chem Pert

Set type: genes differentially expressed after treatment with a drug or compound
Resource: https://clue.io/

Up-regulated or higher (52):
MAGEA12 CLEC11A BASP1 ALDH5A1 IGHM ISG15 FZD6 KRT20 SORL1 IGKV4-1 EPS8 NETO2 SMYD2 ABCC5 MXI1 PERP HLA-B MAGEA6 IFITM1 LAMA3 CREBL2 TXNIP IGKV1-5 IFI27 TMEM230
ITFG1 VIM MAGEA3 HERPUD1 IGFBP7 PLBD1 IFI6 SEMA5A CD55 C2CD5 FXYD3 TMT1A IGHD SHROOM2 EPB41L2 PLCB4 HLA-F TGFBI HLA-G PSMB8 PLCB1 CADM1 CAMK2N1 TMPRSS2 HILPDA
RHOV CCNG2

Down-regulated or lower (43):
- ATG3 (autophagy related 3)
- AZGP1 (alpha-2-glycoprotein 1, zinc-binding)
- BCL2A1 (BCL2 related protein A1)
- CAV1 (caveolin 1)
- CDH3 (cadherin 3)
- COL5A2 (collagen type V alpha 2 chain)
- CPE (carboxypeptidase E)
- DHCR7 (7-dehydrocholesterol reductase)
- ELOVL5 (ELOVL fatty acid elongase 5)
- EREG (epiregulin)
- FASN (fatty acid synthase)
- FERMT2 (FERM domain containing kindlin 2)
- FOSL1 (FOS like 1, AP-1 transcription factor subunit)
- GATA3 (GATA binding protein 3)
- GJA1 (gap junction protein alpha 1)
- GPX3 (glutathione peroxidase 3)
- HIGD1A (HIG1 hypoxia inducible domain family member 1A)
- HMGCS1 (3-hydroxy-3-methylglutaryl-CoA synthase 1)
- IDI1 (isopentenyl-diphosphate delta isomerase 1)
- IL6ST (interleukin 6 cytokine family signal transducer)
- ITM2A (integral membrane protein 2A)
- JMJD6 (jumonji domain containing 6, arginine demethylase and lysine hydroxylase)
- KLF10 (KLF transcription factor 10)
- LIPG (lipase G, endothelial type)
- MEIS2 (Meis homeobox 2)
- NFIB (nuclear factor I B)
- NPY1R (neuropeptide Y receptor Y1)
- NRN1 (neuritin 1)
- NSDHL (NAD(P) dependent 3-beta-hydroxysteroid dehydrogenase NSDHL)
- NTRK2 (neurotrophic receptor tyrosine kinase 2)
- PARP2 (poly(ADP-ribose) polymerase 2)
- PCSK6 (proprotein convertase subtilisin/kexin type 6)
- RAD9A (RAD9 checkpoint clamp component A)
- RGS2 (regulator of G protein signaling 2)
- RPP38 (ribonuclease P/MRP subunit p38)
- SCGB1D2 (secretoglobin family 1D member 2)
- SCGB2A1 (secretoglobin family 2A member 1)
- SCGB2A2 (secretoglobin family 2A member 2)
- SHC1 (SHC adaptor protein 1)
- SORD (sorbitol dehydrogenase)
- SULF1 (sulfatase 1)
- TMEM47 (transmembrane protein 47)
- UBE2E1 (ubiquitin conjugating enzyme E2 E1)
